Organism: Homo sapiens
Source: Harmonizome dataset NIBR DRUG-seq U2OS MoA Box Gene Expression Profiles
Set type: drug perturbation
Association: gene-drug perturbation associations by differential expression of gene following drug perturbation
Measurement: gene expression by RNA-seq

Increased expression (17):
- PFN1 (profilin 1)
- LGALS1 (galectin 1)
- CALU (calumenin)
- PMEPA1 (prostate transmembrane protein, androgen induced 1)
- RPL37A (ribosomal protein L37a)
- HMGA1 (high mobility group AT-hook 1)
- ANAPC11 (anaphase promoting complex subunit 11)
- SEC61G (SEC61 translocon subunit gamma)
- CORO1C (coronin 1C)
- RPS15 (ribosomal protein S15)
- TBCB (tubulin folding cofactor B)
- RPS3 (ribosomal protein S3)
- TIMP1 (TIMP metallopeptidase inhibitor 1)
- FAAP20 (FA core complex associated protein 20)
- ARF6 (ARF GTPase 6)
- LGALS3BP (galectin 3 binding protein)
- RMND5B (required for meiotic nuclear division 5 homolog B)

Decreased expression (7):
- TYMS (thymidylate synthetase)
- ING1 (inhibitor of growth family member 1)
- TAF13 (TATA-box binding protein associated factor 13)
- CCZ1B (CCZ1B vacuolar protein trafficking and biogenesis associated)
- NDUFS1 (NADH:ubiquinone oxidoreductase core subunit S1)
- VDAC2 (voltage dependent anion channel 2)
- SPPL2A (signal peptide peptidase like 2A)

Set: AA-31-OE22_0.1uM
Dose=0.1uM, (8S,10R,13S,14S,17R)-10,13-dimethylspiro[2,8,12,14,15,16-hexahydro-1H-cyclopenta[a]phenanthrene-17,5\'-oxolane]-2\',3-dione (Novartis, 10125895)
Link: https://pubchem.ncbi.nlm.nih.gov/compound/10125895
